CPC014 VCAP 24H-BRD-A31374339-10.0
Homo sapiens, Enrichr library LINCS L1000 Chem Pert

Set type: genes differentially expressed after treatment with a drug or compound
Resource: https://clue.io/

Up-regulated or higher (44):
ACTL7A, ADGRA2, ANKRD2, ANO10, APLNR, APOE, BDH2, CAPN10, CASKIN2, CD80, CSF2RA, CTRL, DCLK1, DMP1, DUSP3, EPB41L1, ERG, FMO2, FOLH1, FSHB, GUF1, IER3IP1, IL1B, IL1RN, ITCH,
ITGB4, KCTD14, LEPR, LHFPL6, NTRK2, PCLAF, PIN1P1, PKLR, PLXNA1, PPP1R14B, PTPRC, RAB31, RGS9, RPL18, SRCAP, TALDO1, TANC2, TGFBR2, TRPM3

Down-regulated or lower (19):
- ASB9 (ankyrin repeat and SOCS box containing 9)
- ATP5MJ (ATP synthase membrane subunit j)
- BAD (BCL2 associated agonist of cell death)
- CCHCR1 (coiled-coil alpha-helical rod protein 1)
- CDK10 (cyclin dependent kinase 10)
- DAXX (death domain associated protein)
- DIAPH1 (diaphanous related formin 1)
- DLGAP1 (DLG associated protein 1)
- DPP6 (dipeptidyl peptidase like 6)
- FBXL6 (F-box and leucine rich repeat protein 6)
- GRK3 (G protein-coupled receptor kinase 3)
- HGF (hepatocyte growth factor)
- HROB (homologous recombination factor with OB-fold)
- MROH9 (maestro heat like repeat family member 9)
- MTNAP1 (mitochondrial nucleoid associated protein 1)
- MYL9 (myosin light chain 9)
- OXCT1 (3-oxoacid CoA-transferase 1)
- PIK3R3 (phosphoinositide-3-kinase regulatory subunit 3)
- SMNDC1 (survival motor neuron domain containing 1)
